# olaparib_COLO 205

Organism: Homo sapiens
Source: Harmonizome dataset Tahoe Therapeutics Tahoe 100M Perturbation Atlas
Set type: drug perturbation
Association: gene-drug perturbation associations by differential expression of gene following drug perturbation
Measurement: gene expression by RNA-seq

olaparib perturbation in COLO 205 cell line (Tahoe Therapeutics)

Increased expression (100):
- BTBD9 (BTB domain containing 9)
- HSP90B1 (heat shock protein 90 beta family member 1)
- MBNL2 (muscleblind like splicing regulator 2)
- PHF3 (PHD finger protein 3)
- DSCAM (DS cell adhesion molecule)
- PARP4 (poly(ADP-ribose) polymerase family member 4)
- IFNGR1 (interferon gamma receptor 1)
- UBR2 (ubiquitin protein ligase E3 component n-recognin 2)
- RUNX1 (RUNX family transcription factor 1)
- BCLAF1 (BCL2 associated transcription factor 1)
- PRELID2 (PRELI domain containing 2)
- BICRAL (BICRA like chromatin remodeling complex associated protein)
- ASPH (aspartate beta-hydroxylase)
- GFPT1 (glutamine--fructose-6-phosphate transaminase 1)
- RNF43 (ring finger protein 43)
- RAD51B (RAD51 paralog B)
- PCK1 (phosphoenolpyruvate carboxykinase 1)
- TXNIP (thioredoxin interacting protein)
- N4BP2L2 (NEDD4 binding protein 2 like 2)
- NRIP1 (nuclear receptor interacting protein 1)
- SNTB1 (syntrophin beta 1)
- GBE1 (1,4-alpha-glucan branching enzyme 1)
- MEIS2 (Meis homeobox 2)
- DIAPH3 (diaphanous related formin 3)
- HSPA5 (heat shock protein family A (Hsp70) member 5)
- NCKAP5 (NCK associated protein 5)
- UBAC2 (UBA domain containing 2)
- FNDC3A (fibronectin type III domain containing 3A)
- P4HA1 (prolyl 4-hydroxylase subunit alpha 1)
- RALGAPA2 (Ral GTPase activating protein catalytic subunit alpha 2)
- TRIO (trio Rho guanine nucleotide exchange factor)
- PAN3 (poly(A) specific ribonuclease subunit PAN3)
- AHI1 (Abelson helper integration site 1)
- B4GALT5 (beta-1,4-galactosyltransferase 5)
- EHF (ETS homologous factor)
- MCTP2 (multiple C2 and transmembrane domain containing 2)
- ZMYM2 (zinc finger MYM-type containing 2)
- AOPEP (aminopeptidase O (putative))
- SEC24D (SEC24 homolog D, COPII component)
- CDC42BPA (CDC42 binding protein kinase alpha)
- RBM26 (RNA binding motif protein 26)
- RBM39 (RNA binding motif protein 39)
- UBR5 (ubiquitin protein ligase E3 component n-recognin 5)
- UTY (ubiquitously transcribed tetratricopeptide repeat containing, Y-linked)
- PTBP3 (polypyrimidine tract binding protein 3)
- ARHGAP32 (Rho GTPase activating protein 32)
- SPATS2L (spermatogenesis associated serine rich 2 like)
- LRBA (LPS responsive beige-like anchor protein)
- GOLGB1 (golgin B1)
- CD46 (CD46 molecule)
- MAN1A1 (mannosidase alpha class 1A member 1)
- OGA (O-GlcNAcase)
- COG6 (component of oligomeric golgi complex 6)
- BRCA2 (BRCA2 DNA repair associated)
- DDX17 (DEAD-box helicase 17)
- MBD5 (methyl-CpG binding domain protein 5)
- SAMD12 (sterile alpha motif domain containing 12)
- TM9SF2 (transmembrane 9 superfamily member 2)
- XRN1 (5'-3' exoribonuclease 1)
- MYH9 (myosin heavy chain 9)
- ATXN1 (ataxin 1)
- SBF2 (SET binding factor 2)
- PATJ (PATJ crumbs cell polarity complex component)
- USPL1 (ubiquitin specific peptidase like 1)
- AFF1 (ALF transcription elongation factor 1)
- PDE4D (phosphodiesterase 4D)
- PTEN (phosphatase and tensin homolog)
- PDIA4 (protein disulfide isomerase family A member 4)
- SAMD4A (sterile alpha motif domain containing 4A)
- TUBGCP3 (tubulin gamma complex component 3)
- RHOBTB3 (Rho related BTB domain containing 3)
- EGLN3 (egl-9 family hypoxia inducible factor 3)
- DNAJC3 (DnaJ heat shock protein family (Hsp40) member C3)
- ALPK1 (alpha kinase 1)
- XPO1 (exportin 1)
- FAT1 (FAT atypical cadherin 1)
- SUCO (SUN domain containing ossification factor)
- GRK3 (G protein-coupled receptor kinase 3)
- STK24 (serine/threonine kinase 24)
- PDS5B (PDS5 cohesin associated factor B)
- ARRDC3 (arrestin domain containing 3)
- AP3B1 (adaptor related protein complex 3 subunit beta 1)
- MAP3K1 (mitogen-activated protein kinase kinase kinase 1)
- TMTC2 (transmembrane O-mannosyltransferase targeting cadherins 2)
- TBC1D5 (TBC1 domain family member 5)
- OARD1 (O-acyl-ADP-ribose deacylase 1)
- ZDHHC20 (zDHHC palmitoyltransferase 20)
- MKI67 (marker of proliferation Ki-67)
- ARHGEF12 (Rho guanine nucleotide exchange factor 12)
- LUC7L3 (LUC7 like 3 pre-mRNA splicing factor)
- VPS13B (vacuolar protein sorting 13 homolog B)
- KANSL1 (KAT8 regulatory NSL complex subunit 1)
- PJA2 (praja ring finger ubiquitin ligase 2)
- BRWD3 (bromodomain and WD repeat domain containing 3)
- PDK3 (pyruvate dehydrogenase kinase 3)
- METTL15 (methyltransferase 15, mitochondrial 12S rRNA N4-cytidine)
- HIVEP3 (HIVEP zinc finger 3)
- AHNAK (AHNAK nucleoprotein)
- IL20RA (interleukin 20 receptor subunit alpha)
- KIF16B (kinesin family member 16B)

Decreased expression (100):
- EGR1 (early growth response 1)
- GAPDH (glyceraldehyde-3-phosphate dehydrogenase)
- TPT1 (tumor protein, translationally-controlled 1)
- LCN2 (lipocalin 2)
- ANXA2 (annexin A2)
- B2M (beta-2-microglobulin)
- IFI6 (interferon alpha inducible protein 6)
- FTL (ferritin light chain)
- HLA-B (major histocompatibility complex, class I, B)
- RAB7A (RAB7A, member RAS oncogene family)
- C6orf132 (chromosome 6 open reading frame 132)
- LMO7 (LIM domain 7)
- MYO1E (myosin IE)
- LOC102724023 (glutamine amidotransferase class 1 domain containing 3B)
- RNF213 (ring finger protein 213)
- ACTG1 (actin gamma 1)
- VCL (vinculin)
- SQSTM1 (sequestosome 1)
- PERP (p53 apoptosis effector related to PMP22)
- NFAT5 (nuclear factor of activated T cells 5)
- LYZ (lysozyme)
- FTH1 (ferritin heavy chain 1)
- PKM (pyruvate kinase M1/2)
- JUN (Jun proto-oncogene, AP-1 transcription factor subunit)
- SP100 (SP100 nuclear body protein)
- INTS6 (integrator complex subunit 6)
- TJP1 (tight junction protein 1)
- RIGI (RNA sensor RIG-I)
- POTEF (POTE ankyrin domain family member F)
- MACC1 (MET transcriptional regulator MACC1)
- RSAD2 (radical S-adenosyl methionine domain containing 2)
- XAF1 (XIAP associated factor 1)
- LOC112694756 (uncharaterized LOC112694756)
- BAIAP2L1 (BAR/IMD domain containing adaptor protein 2 like 1)
- MX2 (MX dynamin like GTPase 2)
- SCD (stearoyl-CoA desaturase)
- IFI27 (interferon alpha inducible protein 27)
- IFIT3 (interferon induced protein with tetratricopeptide repeats 3)
- ZSWIM6 (zinc finger SWIM-type containing 6)
- AREG (amphiregulin)
- ARIH1 (ariadne RBR E3 ubiquitin protein ligase 1)
- FOS (Fos proto-oncogene, AP-1 transcription factor subunit)
- RPL23 (ribosomal protein L23)
- ERBIN (erbb2 interacting protein)
- MCTP1 (multiple C2 and transmembrane domain containing 1)
- ERN1 (endoplasmic reticulum to nucleus signaling 1)
- PLA2G2A (phospholipase A2 group IIA)
- RPL35A (ribosomal protein L35a)
- SLC38A1 (solute carrier family 38 member 1)
- PABPC1 (poly(A) binding protein cytoplasmic 1)
- CYP3A5 (cytochrome P450 family 3 subfamily A member 5)
- TMC5 (transmembrane channel like 5)
- EIF1 (eukaryotic translation initiation factor 1)
- EPS8 (EGFR pathway substrate 8, signaling adaptor)
- AKAP13 (A-kinase anchoring protein 13)
- RPS24 (ribosomal protein S24)
- RPL7L1 (ribosomal protein L7 like 1)
- IFITM3 (interferon induced transmembrane protein 3)
- EZR (ezrin)
- GCLC (glutamate-cysteine ligase catalytic subunit)
- TM4SF19 (transmembrane 4 L six family member 19)
- MT2A (metallothionein 2A)
- IGFBP3 (insulin like growth factor binding protein 3)
- KRT19 (keratin 19)
- SPAG9 (sperm associated antigen 9)
- HLA-A (major histocompatibility complex, class I, A)
- S100P (S100 calcium binding protein P)
- PTMA (prothymosin alpha)
- H1-0 (H1.0 linker histone)
- MUC20 (mucin 20, cell surface associated)
- TM4SF1 (transmembrane 4 L six family member 1)
- TMSB10 (thymosin beta 10)
- HLA-E (major histocompatibility complex, class I, E)
- DDIT3 (DNA damage inducible transcript 3)
- S100A10 (S100 calcium binding protein A10)
- SIPA1L2 (signal induced proliferation associated 1 like 2)
- UBAP2 (ubiquitin associated protein 2)
- STAT3 (signal transducer and activator of transcription 3)
- S100A11 (S100 calcium binding protein A11)
- CLDN4 (claudin 4)
- CSTB (cystatin B)
- PLSCR1 (phospholipid scramblase 1)
- CTSD (cathepsin D)
- RPL34 (ribosomal protein L34)
- SLC38A2 (solute carrier family 38 member 2)
- CST3 (cystatin C)
- BCL2L1 (BCL2 like 1)
- KLF6 (KLF transcription factor 6)
- SLC2A1 (solute carrier family 2 member 1)
- VDAC1 (voltage dependent anion channel 1)
- RPL31 (ribosomal protein L31)
- RPL11 (ribosomal protein L11)
- RPL37A (ribosomal protein L37a)
- IER3 (immediate early response 3)
- RPLP1 (ribosomal protein lateral stalk subunit P1)
- EFNB2 (ephrin B2)
- RPS8 (ribosomal protein S8)
- PPDPF (pancreatic progenitor cell differentiation and proliferation factor)
- HLA-C (major histocompatibility complex, class I, C)
- TRIB1 (tribbles pseudokinase 1)
